CPC017 MCF7 24H-taxol-10.0
Homo sapiens, Enrichr library LINCS L1000 Chem Pert

Set type: genes differentially expressed after treatment with a drug or compound
Resource: https://clue.io/

Up-regulated or higher (78):
AAK1 ACAA2 ACAD8 ACSL5 ADAM12 ADAM17 AGER ALOX5AP ARF6 BAHCC1 BCKDHB BCLAF1 BTD CAMK2B CAPN10 CCND2 CDK10 CDX4 CEP68 CEP76 CHRNA4 CLU COPZ1 CPD CRK
CTNNAL1 CUL4B CXCR5 CYP2D6 CYP51A1 DAPK1 ECEL1 EI24 ENSA HTR5A ID3 ID4 IMPG1 INTS9 ISG20 KAZN L1CAM LAMB4 LINC00574 LMO4 LOX MBNL1 MEAK7 MIA2 MIS18A
MTMR8 MVB12B NCR1 NQO2 NRG1 NRP2 OGFOD1 OPRM1 OTOF PGAM1 PIGB PLPBP PLXDC1 PNLIPRP2 PNP PPWD1 PSG1 RNMT RREB1 SLC26A1 SMYD3 SNAPC3 SOX11 TBC1D1 TMEM62
TMT1A UBOX5 ZNF443

Down-regulated or lower (68):
ACTB, ALDOC, APC2, ARHGAP35, ARL1, ARTN, ASMT, ATP2A3, ATP8B4, B4GALT7, BNC2, BUB1, CALCRL, CAPRIN2, CASKIN2, CD3G, CD7, CDK4, CDKN1A, CDT1, CENPM, CES3, CHEK2, CLDN11, CLEC5A,
CNOT4, COL4A6, CROCC, DHRS12, DHX9, DUSP3, ELAVL4, ERBB2, ERG, ETAA1, EXOC7, EXOSC1, FN1, FOLH1, GAR1, GREM1, GRN, GTF2A2, GTF3A, KHDC4, LRRC41, LSR, MYL9, NCK2, NNT,
PGGHG, PIP4K2B, RAB3A, RAI14, RALA, RBM15B, RFX5, RHOV, SYPL1, TBP, TM9SF3, TMCO1, TNIP1, TOPBP1, WASHC5, ZNF451, ZNF586, ZNF862
